Gene set: Silmitasertib
Species: Homo sapiens
Database: Harmonizome dataset DeepCoverMOA Drug Mechanisms of Action
Link: https://pubchem.ncbi.nlm.nih.gov/compound/24748573
Set type: drug perturbation
Association: gene-small molecule associations by differential expression of gene following small molecule perturbation
Measurement: protein expression by mass spectrometry

High expression (98):
- CLK1 (CDC like kinase 1)
- TRIB3 (tribbles pseudokinase 3)
- CLK4 (CDC like kinase 4)
- SESN1 (sestrin 1)
- PDCD4 (programmed cell death 4)
- ST13 (ST13 Hsp70 interacting protein)
- SESN2 (sestrin 2)
- DHRS2 (dehydrogenase/reductase 2)
- KLHL23 (kelch like family member 23)
- NR4A2 (nuclear receptor subfamily 4 group A member 2)
- CDKN1A (cyclin dependent kinase inhibitor 1A)
- MKNK2 (MAPK interacting serine/threonine kinase 2)
- ATF3 (activating transcription factor 3)
- CLK2 (CDC like kinase 2)
- IFRD1 (interferon related developmental regulator 1)
- GDF15 (growth differentiation factor 15)
- NRP1 (neuropilin 1)
- PHLDA3 (pleckstrin homology like domain family A member 3)
- MDM2 (MDM2 proto-oncogene)
- NR1H2 (nuclear receptor subfamily 1 group H member 2)
- CLK3 (CDC like kinase 3)
- SLFN5 (schlafen family member 5)
- UNC5B (unc-5 netrin receptor B)
- RASSF3 (Ras association domain family member 3)
- FLYWCH1 (FLYWCH-type zinc finger 1)
- TP53I3 (tumor protein p53 inducible protein 3)
- PLIN2 (perilipin 2)
- COQ8A (coenzyme Q8A)
- H1-6 (H1.6 linker histone, cluster member)
- FBXL8 (F-box and leucine rich repeat protein 8)
- MYH3 (myosin heavy chain 3)
- TP53 (tumor protein p53)
- CCND1 (cyclin D1)
- CDKN1B (cyclin dependent kinase inhibitor 1B)
- POLH (DNA polymerase eta)
- HIRIP3 (HIRA interacting protein 3)
- NIBAN1 (niban apoptosis regulator 1)
- SUN2 (Sad1 and UNC84 domain containing 2)
- SYTL1 (synaptotagmin like 1)
- NAA80 (N-alpha-acetyltransferase 80, NatH catalytic subunit)
- KIF20A (kinesin family member 20A)
- FDXR (ferredoxin reductase)
- KMT2B (lysine methyltransferase 2B)
- DEPTOR (DEP domain containing MTOR interacting protein)
- ICAM5 (intercellular adhesion molecule 5)
- LAMA2 (laminin subunit alpha 2)
- CCDC77 (coiled-coil domain containing 77)
- H1-10 (H1.10 linker histone)
- NPHP3 (nephrocystin 3)
- PCIF1 (phosphorylated CTD interacting factor 1)
- UPP1 (uridine phosphorylase 1)
- HINFP (histone H4 transcription factor)
- TNFRSF10B (TNF receptor superfamily member 10b)
- YJU2B (YJU2 splicing factor homolog B)
- SLC25A36 (solute carrier family 25 member 36)
- ZNF451 (zinc finger protein 451)
- PHPT1 (phosphohistidine phosphatase 1)
- ZNF8 (zinc finger protein 8)
- DDB2 (damage specific DNA binding protein 2)
- EWSR1 (EWS RNA binding protein 1)
- CIRSR (corepressor of RBPJ and splicing regulator)
- SLU7 (spliceosome associated SLU7)
- SNRNP48 (small nuclear ribonucleoprotein U11/U12 subunit 48)
- GPANK1 (G-patch domain and ankyrin repeats 1)
- RBCK1 (RANBP2-type and C3HC4-type zinc finger containing 1)
- PCK2 (phosphoenolpyruvate carboxykinase 2, mitochondrial)
- ZNF740 (zinc finger protein 740)
- MSANTD3 (Myb/SANT DNA binding domain containing 3)
- WHR1 (winged helix repair factor 1)
- ZSWIM9 (zinc finger SWIM-type containing 9)
- PIP (prolactin induced protein)
- THAP9 (THAP domain containing 9)
- TEN1 (TEN1 subunit of CST complex)
- EIF4EBP1 (eukaryotic translation initiation factor 4E binding protein 1)
- CLGN (calmegin)
- PLA2G6 (phospholipase A2 group VI)
- SCNM1 (sodium channel modifier 1)
- PLCD1 (phospholipase C delta 1)
- KMT5C (lysine methyltransferase 5C)
- COASY (Coenzyme A synthase)
- ELL2 (elongation factor for RNA polymerase II 2)
- FAAH2 (fatty acid amide hydrolase 2)
- KIAA1191 (KIAA1191)
- KAT6A (lysine acetyltransferase 6A)
- KAT6B (lysine acetyltransferase 6B)
- CCND3 (cyclin D3)
- TMBIM6 (transmembrane BAX inhibitor motif containing 6)
- HMGXB4 (HMG-box containing 4)
- ALKBH2 (alkB homolog 2, alpha-ketoglutarate dependent dioxygenase)
- FAM204A (family with sequence similarity 204 member A)
- ACTR1B (actin related protein 1B)
- PHF13 (PHD finger protein 13)
- IP6K2 (inositol hexakisphosphate kinase 2)
- PRG4 (proteoglycan 4)
- GPT2 (glutamic--pyruvic transaminase 2)
- FBXL15 (F-box and leucine rich repeat protein 15)
- CPE (carboxypeptidase E)
- KIF2C (kinesin family member 2C)

Low expression (98):
REEP3 EXO1 STMN3 NES DONSON TNS2 FGFBP1 CYP27B1 F3 PDP2 SEC14L1 HMGCR AXIN2 PCSK9 FDFT1 BAIAP2 TRIB1 DYNC2I1 FERRY3 RASSF2 SH3RF2 NR1D1 MEST VWA1 PARPBP
TTF2 TRPC4AP REEP1 ZUP1 PRELID3B RHOBTB3 UBR5 AZIN1 PCLAF SLC10A4 LDLR MLPH SQSTM1 ARL13B PPARG PAM ADAM21 PRELID1 SOX4 CBX2 SCD HMGCS1 AKAP12 SYTL3 HAS3
LRPAP1 CMIP UBE2J2 RIC8B TMEM131L ATP8B3 ZFAND5 CEP55 ANKRD52 ATXN2 ERBB3 DNAAF2 CCDC112 MCL1 ARL4A BDNF GLUL ZNF483 B4GALNT1 SQLE BRWD1 GANC NEU1 TPM2 CAMK4
FMNL1 FEM1C ENC1 CDCA4 RIN1 USP45 PLXNA3 HNRNPA1 THEMIS2 FBXO5 ADAM19 IFIH1 EVA1C TSPAN9 ODAD2 PHLDA2 DNAJB14 ZNF593 TCTN2 CLIP4 AAGAB ATL2 AFF1
